CPC007 A549 6H-BRD-K57480017-10.0
Homo sapiens, Enrichr library LINCS L1000 Chem Pert

Set type: genes differentially expressed after treatment with a drug or compound
Resource: https://clue.io/

Up-regulated or higher (36):
ACSL1 ADAMTS7 AP1M2 BBS4 BCL7A BEX4 BTBD3 C6orf62 CAT CCDC81 CDH17 CELF2 CEP135 CETN3 CHERP CTBP2 CYCS DR1 ECPAS FBXO9 HIC2 HTR3A HYOU1 IGFBP2 KCNK5
KXD1 NPM1 NXT1 PIGF RIMS2 SOD2 SOX4 ZNF287 ZWINT ZXDB ZXDC

Down-regulated or lower (47):
ABCB6, ACO2, ACTL6B, ADRB3, ANKRD10, AOX1, AP1S1, ASF1B, ATP2A3, ATP6V0C, BMP3, BRCA2, CDH6, CDK6, CEP76, CLCN7, CLN3, COQ8A, DAP, DBF4, DUSP3, EYA2, FAM234B, FGF8, FN1,
GJD2, GYG2, HCG4B, HMGCS1, HMOX2, IFT81, JAG2, KDM3A, KRT31, LHX1, LMO4, MAB21L1, NALF2, NRF1, PAFAH1B1, PTMA, RANBP9, RARB, RRAGA, SPICE1, ST3GAL6, WNT6
